# CPC017 ASC 24H-tyrphostin ag 1478-10.0

Organism: Homo sapiens
Source: Enrichr library LINCS L1000 Chem Pert
Set type: genes differentially expressed after treatment with a drug or compound
Resource: https://clue.io/

Up-regulated or higher (52):
ABRAXAS2 ADCY9 AHNAK ALG8 ALMS1 ANKRD26 APOOL ASRGL1 BHMT2 BUB1 C5 CAST CCL25 CCP110 CDC14A CDH3 CHEK1 CHEK2 COLEC10 CYP51A1 DAP DDR2 DMWD DOCK6 DTNA
DTX3 EDEM1 ENTREP3 EPN2 ERLIN1 GRIK1 GUF1 HAVCR1 HNRNPA3 IGHM ITGA7 ITGA8 KANSL2 NCOA3 PAX8 PPFIBP2 PPP2R5D PRLH PSMA7 RASA1 SLC27A3 TAOK2 TCP10L3 VAV3 VEGFA
VEGFD ZNF132

Down-regulated or lower (110):
PNLIPRP2, C2orf72, CCL5, ATP5MJ, CFAP410, BABAM2, DRD1, COPZ1, NR2F6, IFFO1, AKT1, CYP3A7, ADRA2A, APC2, ASGR2, CCNC, KYAT3, IFRD1, CEP97, SMNDC1, CDKN2D, LINC01565, ABCC8, TIPARP, IFT81,
HLA-DMA, ANK1, RPA1, AKR1C1, ABCC6, XBP1, TSPAN3, POP4, GP2, CACNB1, AKR1A1, ADRB3, REEP4, ATF5, BAD, CR2, WNT7A, NPEPL1, NOP14-AS1, ASAP2, ESRRA, RPL39L, EID1, LBR, AVEN,
DYNC1LI2, ST3GAL6, DYNC2LI1, CEP85, LINC00574, GRM1, TIMM17B, RFNG, MUC1, FOXD2, GRN, ELSPBP1, CRK, DENR, EIF4EBP1, ZNF493, HPGDS, NIBAN1, ALDH6A1, AP4E1, PKLR, ACAA2, FDFT1, ATP9A, CAPN3,
WSB2, ADCK2, CGREF1, ARRB2, BTD, WDTC1, CCL8, SH3BP5, EHMT1, AKIRIN2-AS1, CDH2, CEP170, CDSN, FBXO11, SLC5A6, ITGB3, FAM149B1, CHD7, FAM182B, GALE, CD300A, PMPCA, GABRR2, CHIC2, NUP133,
NPHP4, RREB1, MYL9, GLO1, TEX41, ADAM17, CD164, SDHB, IKBKE, SEC22B
